# A549 MARAVIROC 100NM 24H

Organism: Homo sapiens
Source: Enrichr library Sciplex Drug Perturbation Signatures 2025
Set type: genes differentially expressed after treatment with a drug or compound
Resource: https://jaspar.elixir.no/

Up-regulated or higher (499):
SREBF2, SIK3, SIPA1L3, RBBP8, AKR1B10, PHIP, PARN, UACA, TOP3A, JPT1, CHCHD3, DIAPH1, CEACAM6, RSRC1, SMC5, TACC3, BPTF, LDLR, GART, TMEM245, NBAS, HADHA, GNPDA1, SSH2, ANP32B,
ST3GAL2, R3HDM2, HMGA1, HNRNPA2B1, ICE2, UBE3C, LRIF1, ROCK1, MAU2, RPL38, CENPB, ABCD3, ZZZ3, VGLL4, SETBP1, NPM1, PRDM10, SPSB1, AP3B1, OSMR, PPP4R3A, CLPB, OAS1, SLIT3, TRAPPC9,
TMEM178B, GPD2, ACTR2, NARS1, CD63, VIRMA, ARB2A, PMS1, NFIB, ASPH, MLEC, PSMC1, NAMPT, MORC4, GEN1, SNX2, SND1, GJD3, NUDCD3, RAD18, SCRN1, CMIP, SKIC3, MACROH2A1, MBNL1,
KANSL1, GPATCH8, NUDT4, TGFBR2, COL5A2, FBXO9, UBE2K, SNRPD2, TBCE, QSER1, FOXRED2, IGF2BP1, TESC, PRIM2, NAA35, DHRS3, GPAT3, SRSF3, NOTCH3, DSCAM, FEZ2, GRB2, AREG, RBM25, INPP4A,
DDX54, WDPCP, AURKA, FAF1, POLD2, ZFAND5, ITFG1, VPS45, PLD5, ATXN2L, TUBB4B, INTS6, FBXW7, FBXL20, TBL1XR1, MYO5C, TCF7L2, RILPL1, LUC7L3, SUCLG2, USP32, DOCK1, NIP7, CCT4, LYPLA1,
CCDC14, TCERG1, LCLAT1, CENPF, TXNRD1, PHGDH, MPRIP, NUP205, WDR76, SH3RF1, DIP2C, FBL, ZBTB4, DYNC1H1, COX8A, IDH2, SETX, RPL3, TASOR2, CLASP2, UBE2G2, GSN, ANKH, SRPK1, CTCF,
ZNF121, TET3, SLC45A4, UQCRFS1, FRK, MED27, ANXA1, IFT81, NUBPL, EXT1, NEDD4L, STX18, YTHDC2, SOAT1, TPI1, MKI67, ANXA2, LNPEP, GABRB3, MAP3K4, RREB1, COMMD10, MAPKAP1, FRS2, TPD52L1,
TANC1, PRRC2B, FARP1, SHOC2, PIP4K2A, TKT, PUM2, INO80E, PDE4B, YY1, GEMIN5, VCL, RPS7, TNFAIP8, FLNB, UBE2Q2, TOP2A, AGR2, BRAT1, NCKAP5L, MAGI3, DTL, PLP2, APPBP2, RABGAP1L,
SDCCAG8, RABEPK, USP13, ITFG2, MYO1E, TXNDC11, PFKP, PPM1G, WDR73, ITPRID2, PRKCA, RERE, OSBPL3, FRYL, BMPR2, ODF2, TLK1, NOP56, NSUN3, RPL27, OPA3, PSD3, KLHL5, FNDC3B, PKP4,
LLGL2, PAK4, ZNF680, MARCKS, RTN3, LAPTM4A, GPHN, DGKD, H3-3B, USP1, SMIM14, DLGAP3, EPS15L1, SMYD3, ECE1, RFX7, ADPGK, TMED2, FTL, SLC31A1, DENND5B, GSK3B, ZFHX3, NIPBL, GDE1,
ENAH, CDC42SE2, CENPP, WNK1, UQCRC2, LRPPRC, D2HGDH, METTL15, RAB10, TPM4, MCM6, PRKDC, PPP1R12B, BRIP1, KRT19, MSN, ARHGAP35, EBNA1BP2, KYNU, EGLN1, TUT4, CRK, RNPEP, SMAD6, BRI3BP,
PLEC, MELK, OST4, CHCHD10, ETV6, TMBIM6, UBR4, STAU1, XPO4, DENND4A, SLC38A6, PLEKHA7, GLG1, PRAG1, ABTB3, EVL, FANCA, NEIL3, CST1, KDM4C, MGST1, SCFD2, LGR4, WWOX, ATIC,
RNF168, SPAG1, TRIM28, KPNB1, NUP160, IGF2R, VCP, MAP2K1, AEBP2, DYNC1LI1, IPO7, ST3GAL1, ROBO1, RBL1, SEPTIN9, USP47, USP37, CCDC18, KAT6A, PPP6R3, ANKS1A, KRT18, ANXA4, LHFPL2, GRIN2B,
EIF3H, PBX3, YLPM1, ARL8B, ENOX2, POFUT3, IQGAP2, BHLHE40, SRFBP1, ZNF367, HECW1, CENPE, RPTOR, DLG1, CAND1, EMSY, STK39, SNRNP70, MALT1, NPAS2, SLC12A2, STK24, GIGYF2, PDCD6IP, ATAD5,
CEMIP2, ZNF33A, SGCB, ATP2B4, PAWR, TMOD3, NRCAM, NOP58, RPS6KA3, MUC5AC, NSD3, MYO19, TCF12, DGKG, BDP1, ACTN1, PRPF40A, RPSA, CIP2A, IQCK, MED13L, RAD9A, ZNF75A, PTPRJ, EYA4,
NUP107, HM13, HSP90AA1, CTNNB1, MGAT5, SPATS2, APOO, MICU1, PBX1, GFOD2, UBAP1, FBXO34, EIF5B, CAVIN1, CNBP, VPS72, CMTM4, TRIM37, BRCA2, INO80, PLEKHA5, CCDC12, DAZAP1, ZNF235, RBFOX2,
UBE2R2, ZNF106, TJP1, ENO1, LRP6, PDHX, TMCC1, STAG2, RPS3, METTL16, KIF3B, RPL23A, SMARCA2, ZMYND8, LARP4B, NUDT5, CARMIL1, PACSIN2, JMJD6, RPRD2, AGTPBP1, KRT8, ACTN4, ACACA, NUAK1,
RNASE3, TBC1D4, OSBPL10, SIPA1L1, CTDSPL, MED13, KIF18B, PITPNA, SLTM, XRCC4, PTGES3, FOXK1, KIF23, TTLL10, CUEDC1, SRSF4, MCU, CDC7, WWC1, TEAD1, RBMX, SPC25, CYRIB, MYH9, SRGAP1,
AVEN, EPB41L4A, CACNA2D1, ZCCHC7, OGA, ZC3H8, STAU2, PFN1, ITSN2, TPR, RYK, GAPDH, RNF10, AK1, TRIM33, TYW1B, SMAD3, IQCB1, KIF20B, ALDH3A1, DNAJA1, MAP2K3, PLPP1, UTP20, KIF18A,
ARHGAP18, KRTAP11-1, NUP62, GNAQ, QRICH1, TANGO6, HSF1, ZRANB3, SLC7A5, OSGIN2, UBR5, DPY19L3, EPRS1, PARD3, SHKBP1, ATAD2, ABHD12, EDN1, RASA2, AKAP13, CASC3, GPX2, MYLK, PSPC1

Down-regulated or lower (500):
MSI2, CALR, CEP170, ACBD3, SPG11, SEC14L1, ACTG1, N4BP2L2, CSDE1, TM4SF1, LARGE1, SLC25A37, FUT8, SATB2, TBC1D8, PAPSS2, SLC20A1, ARF1, FAM177A1, SSR1, TFPI, EPS8, UTP6, RPS6, PKM,
LDLRAD4, SMYD4, EIF2S2, CAMK1D, POLR2L, VDAC2, SLC35B4, ZNF331, NRP1, HSP90B1, RORA, FBXO11, RDH10, NUP98, GALM, UBC, ABCC3, PCYOX1, RPS9, NCOA6, EZR, ZSWIM5, MEIS2, PDK4, ARL4C,
KIF13A, BABAM2, RNF216, GBE1, KDM2A, ITGA2, RANBP9, CD55, PLAUR, CACNG8, DNAJC7, RPS19, LRP10, ARHGAP26, NRG1, TGFB2, ZC3HAV1, NUMB, MYO5A, ZFP36L2, EIF4G3, IGF1R, DIP2B, SYAP1, KMT5B,
ZSWIM7, MAPK6, FGD6, CSRP1, MORF4L2, HNRNPA1, DUSP4, C5, SH2D4A, DNAJC5, RGS17, CFLAR, DENND1A, SF3B2, PMEPA1, ADAM17, MAVS, RAPGEF2, IQGAP1, PLA2G4A, ATRAID, KIF5B, BAZ2B, PRKAA1, SEC31A,
ITGB1, GNA11, SLCO3A1, KTN1, TGFBI, ATXN1, SLC22A23, PCSK5, NCOA3, PRPF3, LTBP1, RAP1B, SLC12A6, TACC1, CD44, AOPEP, TLN1, UGDH, MON2, DHX32, BLTP2, TMTC2, KLF3, ASAP1, MLLT10,
RPS17, NCOR1, PTGR1, EXOC4, RPL8, GNB5, VPS53, NTN4, PLCB1, DAPK1, LAMC1, SYNCRIP, ABHD3, PDE8A, MTHFD1L, METTL2B, FTH1, EHBP1, EVA1C, PGM2L1, NR4A2, ATXN7L1, ACYP2, SLC25A13, ATP1B1,
RICTOR, ERRFI1, PDGFD, FGG, MAP4K4, AGPAT5, SH3PXD2A, HSPB1, CUL3, PHB1, GCFC2, UBE2E1, NF1, TMEM156, FNDC3A, TRPM7, AKR1B1, FGA, USP36, HGSNAT, MPHOSPH9, ATP6V0E1, CNTN1, RB1CC1, EAPP,
RPL12, CKAP4, ACVR1, BRAF, CA12, TLK2, PPARG, PSEN1, TTI1, DSG2, PDXK, CNNM2, FAT1, THSD4, HNRNPU, SLC4A2, ALDH1A1, DST, DOCK9, KCMF1, MAML3, PLS3, RPL7L1, PITPNC1, DNAJC1,
HADHB, CHD4, EEA1, GPCPD1, SQSTM1, MEGF9, DDX17, IFT74, ELMO1, SREBF1, GRAMD1B, RPL32, ZMYM4, RARRES1, PM20D1, PAN3, PARM1, P4HB, TRAPPC12, CPEB4, RBM6, RBM39, ATOSA, MYO10, LPGAT1,
TOP1, WAC, DMPK, SIN3A, UBE2H, TM4SF20, MBTPS2, LRRK2, NFAT5, SINHCAF, ZNF326, SDHB, TAOK1, DTD1, NDUFAF6, TANK, SERPINE1, RIOK3, METTL8, FADS2, NINL, PPARA, NETO2, SLC7A11, CGGBP1,
SRSF10, CACNA1D, ZNF638, LRMDA, ALDH3A2, PRDX1, ERGIC1, RHPN2, RAPH1, DPY19L1, HERC4, TNRC6B, RPL13A, PCNX2, IGFBP4, ESCO1, PDIA3, SYNE2, USP3, MARK3, NEDD4, CNTNAP3B, IRS1, TRAPPC10, ETFA,
HIPK2, GTF2F1, STRN, DNAAF9, CYB5B, KRT7, RNF220, RNF145, WDR7, CLASP1, CDK17, RAB1A, FERMT2, R3HDM1, ANKRD44, NR3C1, RUFY1, WDR26, ARFGEF1, ZMYM2, LARP1B, ITGB4, FKRP, PALB2, ITGB5,
PLEKHH2, TMEM87A, PPFIBP1, PDE7B, GALNT11, PDE10A, AKR1C2, MLPH, SEPTIN6, PRKD1, FHIT, SMG6, EIF4A1, ZNF592, NDUFS1, ATAD2B, IRS2, GOLM1, ABCG2, LANCL1, TRA2A, SLC22A3, PHACTR4, UBA2, HPCAL1,
DSPP, CAMK2D, RPN2, RAB3GAP2, VPS35L, AMBRA1, PPP2R5E, AGAP1, ATXN3, PNISR, CHMP4B, CNOT1, CIC, AZIN1, GPRC5A, SPTBN1, SLC2A13, POLR2A, SPIDR, EFTUD2, RHEB, ZNF254, WDR43, TNRC18, QKI,
WSB1, BTBD7, GLCE, APP, SH3D19, KLF7, LARP4, MKLN1, CHCHD2, INPP4B, P3H2, TUFM, AKR1C3, CERS6, SHANK2, ANTXR1, HSPA9, OPHN1, NTRK3, ELF3, NTS, SASH1, EPB41L1, WDR20, BIRC6,
SEMA3C, DOCK5, GNG12, EFNA5, JARID2, TENT2, OSBPL8, EIF2AK2, RABEP1, ABCA7, ETF1, LTAP1, PRKX, ABL1, PTGS2, PIGB, MTHFD2L, ALCAM, ERC2, ATP1B3, SHISA5, GOLGA4, EXOC6B, CAPNS1, SUMF1,
ULK4, SOS1, TM9SF3, SLC2A3, THEM4, MEF2A, CCNY, NPEPPS, PHLPP1, VCAN, SCN9A, STIP1, PLCE1, PTPRG, NVL, KMT2A, AKAP12, TP53I3, MYO9A, SPRED2, KCNJ14, BMPR1B, CTSD, LITAF, EML4,
UTRN, DNAJC10, ARHGAP24, RPS5, CST3, PCDH9, YIPF4, NCOA2, DHX29, PLD3, KRT81, ITGAV, FXN, INTS1, PER2, MTIF2, XBP1, TMEM131, ABLIM1, CUL1, IL13RA1, RALGAPB, SMURF2, PDS5A, MFHAS1,
FANCC, AKR1C1, SEZ6L2, EDEM3, ELOF1, ENTPD5, HEATR5B, CELF1, ZNF609, GNA13, KDELR1, ZNF148, MTUS1, ITGA3, PLPP3, JMJD1C, EIF4G2, PIGU, ZNF280D, CP, SETDB1, MECP2, METAP2, TAGLN2, PTCD3,
IL6ST, CSGALNACT1, SPPL2A, PPM1H, ZFAND6, FN1, EPN2, ARHGEF28, ZNF518A, BRD7, ARHGAP5, EIF1, MTA3, SMC6, ZHX2, VPS13A, UNC13A, SVIL, EPHX1, PON2, DENND4C, PPHLN1, PSMD8, WASF2, SEC23A
